THAP11
Homo sapiens, Harmonizome dataset CM4AI KOLF21J CRISPRi Gene Perturbation Atlas

THAP domain containing 11. The protein encoded by this gene contains a THAP domain, which is a conserved DNA-binding domain that has striking similarity to the site-specific DNA-binding domain (DBD) of Drosophila P element transposases. [provided by RefSeq, Jul 2008] (NCBI Entrez Gene Database, 57215)

Set type: gene perturbation
Association: gene-gene perturbation associations by differential expression of gene A following perturbation of gene B
Measurement: gene expression by RNA-seq

Increased expression (249):
COL20A1, GFRA4, PON1, PCDHB6, FOXA2, TNNI1, PCDHGB3, OR2AG1, HADHB, DAPP1, CSTL1, PAX5, PRSS41, PRICKLE1, CD274, AGTR1, CSRP3, FGF20, CHRNG, LIPN, IZUMO3, XAF1, SERPINA11, GNLY, SLC16A11,
COL16A1, HCRTR2, LRRC66, MUC20, TREML2, HYPK, LIMD1, TAS2R19, TRPC5OS, SP6, LOC105378220, HIC1, SPAG8, TMEM121, LRRIQ4, CA6, RFPL2, RFPL3, CYP4F12, LY6G6F, RGPD3, KCNE4, KCNE2, ACKR5, CBY1,
DLL4, PMCH, LITAFD, STMN1, SLC2A7, IFIT1B, SDR16C5, MS4A5, LTK, MOV10L1, WNT9B, LRRC73, TIMD4, IL1RN, ALX4, AVPR1B, DEFB109B, LOC124903372, EZHIP, PEAK3, STPG3, H2AC1, WDR97, LORICRIN, EPOP,
PSPN, MCHR2, PGA5, CNTFR, NXPE1, TRIM63, LGALS7B, TUBA3E, FAM153A, SCARA5, ZNF582, GJA5, TMPRSS11D, TMPRSS11A, HMGCLL1, FNTB, FCER2, NR0B1, CCR8, CREB3L3, KCNT1, SCN7A, SLAMF6, RNF113B, TFEC,
OR2A12, SCRT1, TMEM235, CST11, GPBAR1, NKX6-3, TMEM154, TCF21, GNG8, CMTM5, SLC25A31, PCDHGB1, CCDC154, RSAD2, ACSM4, NTSR1, MMP3, FADS6, SLC7A4, FAIM2, ZNF214, C5AR2, ACKR2, CSF3R, DBX2,
LRRC25, FATE1, RGS8, MAB21L2, DND1, DMRT1, POU2AF1, FAM209A, C2CD4B, URAD, CCL15, CD244, SH2D1B, CXCR6, CSF1R, ANKRD63, SLC17A8, FAM163A, NPFFR1, TREH, CLEC4D, CDH22, VWA2, CLCA2, IFNK,
DHRS9, IFNE, SPDEF, FXYD3, TGS1, RDH16, RAX, LRRC24, ADRA2A, BPIFC, PADI4, TGM4, ITGA8, EVC, CASQ2, CLCA4, IFITM10, TMEM86A, LEP, ZBED6, FAM81B, KLHDC1, ASCL3, REG1A, DMRTC1,
ESPNL, HRG, XCR1, FDPS, ZRANB3, TFPT, KCNJ11, SPTBN5, FHIT, ZNF785, SMCR8, PHF8, NAA38, ZNF773, CRIP1, CALM2, F12, HGD, GRIN3A, MAP3K4-AS1, DNAJB11, ALG14, CFAP410, TTBK2, TMEM147,
NPRL3, BAG6, LASP1NB, STK38L, CPNE1, MSH2, GAS2, CENPE, CDK19, TRIM69, HMGB2, PPP1R16B, RLIM, GFPT2, FOXO4, KCTD15, RTEL1, UBXN8, ATP6V1E1, MRS2, HRAS, PRPF6, SLFN12, EID2B, ATP2C2,
MSL3, MSH5, PM20D2, TOR3A, RSRC2, B2M, MRPS6, FAM161A, SNX19, LAMTOR4, CEP44, RPS20, BACH1, C2CD3, ARMC1, WWC3, ARSJ, RAB20, PFKP, TRMT112, PRORP, HRK, SH3BP1, KCNJ3

Decreased expression (107):
- CARNMT1 (carnosine N-methyltransferase 1)
- GGH (gamma-glutamyl hydrolase)
- PRADC1 (protease associated domain containing 1)
- SALL4 (spalt like transcription factor 4)
- HSD17B1 (hydroxysteroid 17-beta dehydrogenase 1)
- HTR1E (5-hydroxytryptamine receptor 1E)
- TNFRSF19 (TNF receptor superfamily member 19)
- SDE2 (spliceosome associated SDE2)
- FOXD3 (forkhead box D3)
- CHLSN (cholesin)
- CERS3 (ceramide synthase 3)
- ATXN10 (ataxin 10)
- EPHA5 (EPH receptor A5)
- ADGRL1 (adhesion G protein-coupled receptor L1)
- NKAIN2 (sodium/potassium transporting ATPase interacting 2)
- LDAH (lipid droplet associated hydrolase)
- SMOX (spermine oxidase)
- CALY (calcyon neuron specific vesicular protein)
- RNF187 (ring finger protein 187)
- ERMAP (erythroblast membrane associated protein (Scianna blood group))
- DIO1 (iodothyronine deiodinase 1)
- SLC25A45 (solute carrier family 25 member 45)
- ALOX15 (arachidonate 15-lipoxygenase)
- CFAP53 (cilia and flagella associated protein 53)
- NXPH3 (neurexophilin 3)
- MITF (melanocyte inducing transcription factor)
- BIRC6 (baculoviral IAP repeat containing 6)
- XKR8 (XK related 8)
- BOLL (boule RNA binding protein)
- AZIN2 (antizyme inhibitor 2)
- CARD18 (caspase recruitment domain family member 18)
- KCNK7 (potassium two pore domain channel subfamily K member 7)
- HLA-DMB (major histocompatibility complex, class II, DM beta)
- ADGRD1 (adhesion G protein-coupled receptor D1)
- SHC4 (SHC adaptor protein 4)
- SLC22A6 (solute carrier family 22 member 6)
- TLR3 (toll like receptor 3)
- ZFP92 (ZFP92 zinc finger protein)
- PCDHA13 (protocadherin alpha 13)
- UPK3A (uroplakin 3A)
- UBE2QL1 (ubiquitin conjugating enzyme E2 QL1)
- SORCS3 (sortilin related VPS10 domain containing receptor 3)
- SIKE1 (suppressor of IKBKE 1)
- STAC2 (SH3 and cysteine rich domain 2)
- ANKFY1 (ankyrin repeat and FYVE domain containing 1)
- NRCAM (neuronal cell adhesion molecule)
- ZNHIT6 (zinc finger HIT-type containing 6)
- SLC25A13 (solute carrier family 25 member 13)
- ZNF175 (zinc finger protein 175)
- KIAA0753 (KIAA0753)
- NALF2 (NALCN channel auxiliary factor 2)
- TMEM69 (transmembrane protein 69)
- RDH14 (retinol dehydrogenase 14)
- RAB4B (RAB4B, member RAS oncogene family)
- TCAF1 (TRPM8 channel associated factor 1)
- ITGA9 (integrin subunit alpha 9)
- SLC25A15 (solute carrier family 25 member 15)
- PTAR1 (protein prenyltransferase alpha subunit repeat containing 1)
- CPM (carboxypeptidase M)
- FTCD (formimidoyltransferase cyclodeaminase)
- S1PR5 (sphingosine-1-phosphate receptor 5)
- ZNF594 (zinc finger protein 594)
- FXYD5 (FXYD domain containing ion transport regulator 5)
- SETDB2 (SET domain bifurcated histone lysine methyltransferase 2)
- ZXDB (zinc finger X-linked duplicated B)
- FAM184B (family with sequence similarity 184 member B)
- SSH2 (slingshot protein phosphatase 2)
- SNX14 (sorting nexin 14)
- NPW (neuropeptide W)
- CNOT12 (CCR4-NOT transcription complex subunit 12)
- ZNF597 (zinc finger protein 597)
- MAP2K5-DT (MAP2K5 divergent transcript)
- SRGAP2C (SLIT-ROBO Rho GTPase activating protein 2C)
- DR1 (down-regulator of transcription 1)
- YEATS4 (YEATS domain containing 4)
- SCG5 (secretogranin V)
- CERT1 (ceramide transporter 1)
- VEGFA (vascular endothelial growth factor A)
- KIF17 (kinesin family member 17)
- ERI3 (ERI1 exoribonuclease family member 3)
- KATNBL1 (katanin regulatory subunit B1 like 1)
- RAB9B (RAB9B, member RAS oncogene family)
- PLTP (phospholipid transfer protein)
- RAI14 (retinoic acid induced 14)
- DUS2 (dihydrouridine synthase 2)
- ITGB8 (integrin subunit beta 8)
- SLC25A25 (solute carrier family 25 member 25)
- TRAF3IP2 (TRAF3 interacting protein 2)
- CSF1 (colony stimulating factor 1)
- PCGF3 (polycomb group ring finger 3)
- EPS8 (EGFR pathway substrate 8, signaling adaptor)
- ZNRF1 (zinc and ring finger 1)
- CCDC175 (coiled-coil domain containing 175)
- TENT5B (terminal nucleotidyltransferase 5B)
- CYYR1 (cysteine and tyrosine rich 1)
- MXI1 (MAX interactor 1, dimerization protein)
- TMEM248 (transmembrane protein 248)
- ADGRL3 (adhesion G protein-coupled receptor L3)
- ACBD7 (acyl-CoA binding domain containing 7)
- BAD (BCL2 associated agonist of cell death)
- LARP7 (La ribonucleoprotein 7, transcriptional regulator)
- MYO10 (myosin X)
- MBD4 (methyl-CpG binding domain 4, DNA glycosylase)
- DZIP3 (DAZ interacting zinc finger protein 3)
- SLC4A7 (solute carrier family 4 member 7)
- ERCC6L2 (ERCC excision repair 6 like 2)
- UGT3A2 (UDP glycosyltransferase family 3 member A2)
